# CPC014 HEPG2 6H-s1120-10.0

Organism: Homo sapiens
Source: Enrichr library LINCS L1000 Chem Pert
Set type: genes differentially expressed after treatment with a drug or compound
Resource: https://clue.io/

Up-regulated or higher (117):
A4GALT, ABI2, ACO2, ADAMTS8, AGL, AHCYL2, ALAD, AMDHD2, APMAP, APOE, ARHGAP28, ARSD, AURKA, AVP, BAIAP2, BAP1, BEST2, BRD3OS, C11orf71, C1orf54, C1QA, C1QB, C5, CACNA1B, CACNB2,
CALD1, CCDC30, CCDC59, CCKBR, CCND2, CD8B, CDC40, CEP104, CHD8, CLPTM1, COL18A1, CRAT, CYLD, CYP2A7, CYSLTR2, DBI, DERA, DICER1, EDEM3, EGFR, EPHA3, FBXO21, FBXO24, FRZB, GABRA6,
GCFC2, GJB3, GPR107, GSTA3, GZMH, H2BC4, HADHA, HAX1, HLA-DRA, HNF4G, HOMER2, HSP90B1, HSPA13, HSPA1L, HTR5A, IFNGR1, IGFBP1, ISOC1, ITGB5, ITGB6, KCNK7, KDM4A, KDM5B, KIF18B, KNL1,
LAMA2, LHCGR, LY75, MARS1, MEAK7, MTHFD2, NOX4, NPHS1, NPR1, NPR2, NPTN, NR0B1, ODR4, OGT, OR10J1, P4HA2, PAGR1, PLPBP, PNP, POU5F1P4, PPP6R1, PRCP, PRPF4, PTMA, PTPN21,
RAB3GAP2, STUB1, SYTL2, TAF1A, TCP10L, TNFRSF11B, UBQLN2, UTP14A, WWC2, ZNF10, ZNF783, ZNF79, ZNHIT2, ZNHIT3, ZNHIT6, ZNRF4, ZRSR2

Down-regulated or lower (65):
- ADM (adrenomedullin)
- ALB (albumin)
- APEH (acylaminoacyl-peptide hydrolase)
- ARHGEF7 (Rho guanine nucleotide exchange factor 7)
- ARTN (artemin)
- ASCL1 (achaete-scute family bHLH transcription factor 1)
- ASMT (acetylserotonin O-methyltransferase)
- ATP5PD (ATP synthase peripheral stalk subunit d)
- ATP6V1D (ATPase H+ transporting V1 subunit D)
- B3GNT3 (UDP-GlcNAc:betaGal beta-1,3-N-acetylglucosaminyltransferase 3)
- BTG3 (BTG anti-proliferation factor 3)
- CACNB1 (calcium voltage-gated channel auxiliary subunit beta 1)
- CAPN1 (calpain 1)
- CASP2 (caspase 2)
- CCL5 (C-C motif chemokine ligand 5)
- CDHR1 (cadherin related family member 1)
- CDK5RAP3 (CDK5 regulatory subunit associated protein 3)
- CELF1 (CUGBP Elav-like family member 1)
- CEP83 (centrosomal protein 83)
- CLUL1 (clusterin like 1)
- COBLL1 (cordon-bleu WH2 repeat protein like 1)
- COPB2 (coat protein complex I subunit beta 2)
- CSPG5 (chondroitin sulfate proteoglycan 5)
- CSTF1 (cleavage stimulation factor subunit 1)
- CYP1A1 (cytochrome P450 family 1 subfamily A member 1)
- DAAM2 (dishevelled associated activator of morphogenesis 2)
- DAXX (death domain associated protein)
- DENR (density regulated re-initiation and release factor)
- DHRS2 (dehydrogenase/reductase 2)
- DIAPH1 (diaphanous related formin 1)
- DKFZP547G183
- DNAJC12 (DnaJ heat shock protein family (Hsp40) member C12)
- DNAJC4 (DnaJ heat shock protein family (Hsp40) member C4)
- DTNA (dystrobrevin alpha)
- EBP (EBP cholestenol delta-isomerase)
- EHMT1 (euchromatic histone lysine methyltransferase 1)
- EIF1 (eukaryotic translation initiation factor 1)
- EMX1 (empty spiracles homeobox 1)
- EPAS1 (endothelial PAS domain protein 1)
- EPRS1 (glutamyl-prolyl-tRNA synthetase 1)
- ERG (ETS transcription factor ERG)
- FBXL5 (F-box and leucine rich repeat protein 5)
- FBXW7 (F-box and WD repeat domain containing 7)
- G3BP2 (G3BP stress granule assembly factor 2)
- GATA3 (GATA binding protein 3)
- GNG5 (G protein subunit gamma 5)
- GTF3A (general transcription factor IIIA)
- HAT1 (histone acetyltransferase 1)
- HLA-DMA (major histocompatibility complex, class II, DM alpha)
- INTS15 (integrator complex subunit 15)
- ITGAE (integrin subunit alpha E)
- JADE2 (jade family PHD finger 2)
- LINC01565 (long independently transcribed non-coding RNA 1565)
- MISP (mitotic spindle positioning)
- MPC1 (mitochondrial pyruvate carrier 1)
- NELFB (negative elongation factor complex member B)
- NRIP1 (nuclear receptor interacting protein 1)
- PRB1 (proline rich protein BstNI subfamily 1)
- PRKACA (protein kinase cAMP-activated catalytic subunit alpha)
- RAB15 (RAB15, member RAS oncogene family)
- RAB21 (RAB21, member RAS oncogene family)
- SLITRK2 (SLIT and NTRK like family member 2)
- VCAN (versican)
- WNT6 (Wnt family member 6)
- ZMIZ1 (zinc finger MIZ-type containing 1)
